# BE-69-RD44_0.1uM

Organism: Homo sapiens
Source: Harmonizome dataset NIBR DRUG-seq U2OS MoA Box Gene Expression Profiles
Set type: drug perturbation
Association: gene-drug perturbation associations by differential expression of gene following drug perturbation
Measurement: gene expression by RNA-seq

Dose=0.1uM, 2-[(Cyclopropylsulfonyl)amino]-N-(2-ethoxyphenyl)benzamide, MrgX1 PAM targeting MRGPRX1 (Novartis, 71598556)

Increased expression (32):
CDC20, PPDPF, RPL37A, NDUFA11, RPL31, VIM, RPS15, UPP1, RPL18A, KIAA1210, MANBAL, EIF4E2, FBXW5, RP1L1, RPLP2, EIF5AL1, URGCP-MRPS24, RPS29, SCN4A, SSR4, ANLN, COX8A, UCK2, ATOX1, VAPA,
MYL2, LCE1B, POLR2L, SNRPD2, NLGN3, S100A2, SSNA1

Decreased expression (116):
- DHRS2 (dehydrogenase/reductase 2)
- CALB2 (calbindin 2)
- RAB10 (RAB10, member RAS oncogene family)
- SRSF5 (serine and arginine rich splicing factor 5)
- MRPS2 (mitochondrial ribosomal protein S2)
- TMEM39B (transmembrane protein 39B)
- DNAJC25-GNG10 (DNAJC25-GNG10 readthrough)
- ATP6V1H (ATPase H+ transporting V1 subunit H)
- FAF2 (Fas associated factor family member 2)
- WDR33 (WD repeat domain 33)
- NPR2 (natriuretic peptide receptor 2)
- DBT (dihydrolipoamide branched chain transacylase E2)
- SSRP1 (structure specific recognition protein 1)
- SMUG1 (single-strand-selective monofunctional uracil-DNA glycosylase 1)
- NFKBIA (NFKB inhibitor alpha)
- KDM4B (lysine demethylase 4B)
- TRMT112 (tRNA methyltransferase activator subunit 11-2)
- GNAQ (G protein subunit alpha q)
- RBM48 (RNA binding motif protein 48)
- GTF3C4 (general transcription factor IIIC subunit 4)
- VPS33B (VPS33B late endosome and lysosome associated)
- MRPS7 (mitochondrial ribosomal protein S7)
- MED12 (mediator complex subunit 12)
- SLC19A1 (solute carrier family 19 member 1)
- GLTP (glycolipid transfer protein)
- BCCIP (BRCA2 and CDKN1A interacting protein)
- QKI (QKI, KH domain containing RNA binding)
- BPTF (bromodomain PHD finger transcription factor)
- CHKB (choline kinase beta)
- ZCCHC17 (zinc finger CCHC-type containing 17)
- TBC1D20 (TBC1 domain family member 20)
- EMC10 (ER membrane protein complex subunit 10)
- SLC44A2 (solute carrier family 44 member 2 (CTL2 blood group))
- POLGARF (POLG alternative reading frame)
- PCBP1 (poly(rC) binding protein 1)
- FOXK2 (forkhead box K2)
- CLPTM1L (CLPTM1 like)
- GPX8 (glutathione peroxidase 8 (putative))
- RPS6 (ribosomal protein S6)
- BCAP31 (B cell receptor associated protein 31)
- CLU (clusterin)
- UBE4B (ubiquitination factor E4B)
- TRO (trophinin)
- FAH (fumarylacetoacetate hydrolase)
- FBXO44 (F-box protein 44)
- SDF2L1 (stromal cell derived factor 2 like 1)
- BRD9 (bromodomain containing 9)
- GLRX5 (glutaredoxin 5)
- GNB1 (G protein subunit beta 1)
- SERF2 (small EDRK-rich factor 2)
- YY1AP1 (YY1 associated protein 1)
- EXOC4 (exocyst complex component 4)
- PABPC4 (poly(A) binding protein cytoplasmic 4)
- NAGLU (N-acetyl-alpha-glucosaminidase)
- TRAPPC9 (trafficking protein particle complex subunit 9)
- SNX1 (sorting nexin 1)
- HLA-C (major histocompatibility complex, class I, C)
- PARK7 (Parkinsonism associated deglycase)
- DROSHA (drosha ribonuclease III)
- SP8 (Sp8 transcription factor)
- ARSA (arylsulfatase A)
- KLHL7 (kelch like family member 7)
- EIF3L (eukaryotic translation initiation factor 3 subunit L)
- TSLIG3C (tRNA splicing ligase complex subunit 3C)
- WNK1 (WNK lysine deficient protein kinase 1)
- NUDT4 (nudix hydrolase 4)
- PIGC (phosphatidylinositol glycan anchor biosynthesis class C)
- RELB (RELB proto-oncogene, NF-kB subunit)
- DHRS7 (dehydrogenase/reductase 7)
- EIF1 (eukaryotic translation initiation factor 1)
- REPS1 (RALBP1 associated Eps domain containing 1)
- SAFB (scaffold attachment factor B)
- CD99 (CD99 molecule (Xg blood group))
- COLEC12 (collectin subfamily member 12)
- MIS18A (MIS18 kinetochore protein A)
- ENY2 (ENY2 transcription and export complex 2 subunit)
- POLR2M (RNA polymerase II subunit M)
- ACACA (acetyl-CoA carboxylase alpha)
- RBP1 (retinol binding protein 1)
- RPL3 (ribosomal protein L3)
- SF3B4 (splicing factor 3b subunit 4)
- TMEM123 (transmembrane protein 123)
- SMIM12 (small integral membrane protein 12)
- GAK (cyclin G associated kinase)
- ZNF74 (zinc finger protein 74)
- RBM4B (RNA binding motif protein 4B)
- ACBD5 (acyl-CoA binding domain containing 5)
- FAM222B (family with sequence similarity 222 member B)
- GTF2H5 (general transcription factor IIH subunit 5)
- ARF1 (ARF GTPase 1)
- JTB (jumping translocation breakpoint)
- AJUBA (ajuba LIM protein)
- RBM12 (RNA binding motif protein 12)
- PRMT5 (protein arginine methyltransferase 5)
- TUBGCP4 (tubulin gamma complex component 4)
- MTMR3 (myotubularin related protein 3)
- MCL1 (MCL1 apoptosis regulator, BCL2 family member)
- GADD45A (growth arrest and DNA damage inducible alpha)
- SPIDR (scaffold protein involved in DNA repair)
- FAF1 (Fas associated factor 1)
- SMARCC2 (SWI/SNF related BAF chromatin remodeling complex subunit C2)
- SHKBP1 (SH3KBP1 binding protein 1)
- MLEC (malectin)
- ZMAT2 (zinc finger matrin-type 2)
- RASSF1 (Ras association domain family member 1)
- PNMA1 (PNMA family member 1)
- DCTPP1 (dCTP pyrophosphatase 1)
- VDAC1 (voltage dependent anion channel 1)
- ADAM19 (ADAM metallopeptidase domain 19)
- SLCO4A1 (solute carrier organic anion transporter family member 4A1)
- RRAD (RRAD, Ras related glycolysis inhibitor and calcium channel regulator)
- ACTG1 (actin gamma 1)
- PRPSAP1 (phosphoribosyl pyrophosphate synthetase associated protein 1)
- CLASP1 (cytoplasmic linker associated protein 1)
- THAP8 (THAP domain containing 8)
- ARPC1B (actin related protein 2/3 complex subunit 1B)

Link: https://pubchem.ncbi.nlm.nih.gov/compound/71598556
